# GABBR2

Organism: Homo sapiens
Source: Harmonizome dataset LINCS L1000 CMAP CRISPR Knockout Consensus Signatures
Set type: gene perturbation
Association: gene-gene associations by differential expression of gene A following perturbation of gene B
Measurement: gene expression by L1000 assay

gamma-aminobutyric acid (GABA) B receptor, 2. The multi-pass membrane protein encoded by this gene belongs to the G-protein coupled receptor 3 family and GABA-B receptor subfamily. The GABA-B receptors inhibit neuronal activity through G protein-coupled second-messenger systems, which regulate the release of neurotransmitters, and the activity of ion channels and adenylyl cyclase. This receptor subunit forms an active heterodimeric complex with GABA-B receptor subunit 1, neither of which is effective on its own. Allelic variants of this gene have been associated with nicotine dependence.[provided by RefSeq, Jan 2010] (NCBI Entrez Gene Database, 9568)

Increased expression (250):
MAP7, SNX7, CXCL14, CGA, HERPUD1, ADO, SRC, NNMT, ETFB, VCAM1, TCTA, SPINK2, HEY1, DNAJC12, DNAJA3, TYRP1, RET, STAT3, ASCL1, TNFAIP6, IRX5, IMPA2, ADGRG6, TNFRSF10B, STK10,
ALCAM, CYB5R2, MFAP3L, HS2ST1, MARCKSL1, CPS1, KCNE4, VNN1, SPAG16, KLK7, SEMA5A, LAPTM4B, COL3A1, CX3CR1, CALML3, RETREG1, SOX9, CEMIP, PROM1, EEF1A2, DLK1, ZNF395, BBOX1, ZNF160, CALML5,
ECM1, CA2, PDZK1, CPB1, RFTN1, S100A7, CD200, NEBL, FABP7, RGS1, LORICRIN, FAM30A, SLC39A8, CYP2B6, COL1A2, EGR2, IL6ST, MGLL, SEL1L3, PXDN, DDX21, GNG11, MARCKS, ATP10B, HAL,
SDC2, TPBG, RAPGEF5, FTO, ZBTB20, EMP2, QPCT, EDNRB, MS4A1, FKBP10, KRT2, LOXL2, GBA3, ZNF587, SLC75A1, CXCL12, PRKD3, FRZB, GUCY1A1, FAR2, AK4, HOXC6, TCF7, DSG1, DCTPP1,
ASPA, TWIST1, CDH11, ARG1, DDB2, BCL2, IGFBP4, MBL2, KAZN, GPM6B, MSN, FLT3, AGT, ENPP1, GUSBP3, PCSK1, FCGBP, GATA6, RGL1, CD300A, MFAP2, TSPAN3, BICC1, KLK6, BCAS1,
HS3ST1, SEMA6A, FBXO2, CYP2J2, CACNA2D2, SLC3A1, FBXW12, FMO1, HPCAL1, ILK, CLCA1, PRR5L, TMBIM4, KHDRBS3, COPS7A, ANXA6, UGT2B28, ADCY3, MMP3, KLK5, POGLUT2, FMO2, PDLIM2, RCN2, SCGB2A2,
TPI1, LRP2, ETS2, SMARCD2, ACKR3, DNASE1L3, PGAM1, ZNF611, OXA1L, SLC17A3, ASB13, RPA3, RRAS2, ID4, SGK1, TLR4, ALDOC, ABHD6, NSMF, KRT1, BAX, LAPTM4A, UGT2B17, CBFB, BIN1,
DIP2A, USH1C, TPM4, RNF167, SH2D4A, POPDC3, ZNF721, LPAR1, CALCA, UGT2A3, FGFR3, TMEM176A, OPHN1, SYNJ2, CXCL6, SOX10, DYNLRB1, HAS2, DEFB1, SERPINA6, LEPROTL1, DMAC2L, ICAM3, SWAP70, OXTR,
SARAF, IL20RA, NAT1, LYRM1, CA12, HAVCR1, YWHAB, ARSL, HSDL2, IRF8, RUBCNL, PPIF, PRUNE2, LCE2B, TFAP2C, NPR3, NOX1, WDTC1, SPINK4, RBM3, SCG5, DAB2, HSPA2, PTGES, PLLP,
TMEM63A, TSEN34, CNPY3, MB, FSTL1, SUMO3, MUC2, MAGT1, AKIRIN1, CRK, FGFR1, LGALS13, EGLN3, LILRA4, PRMT1, ENO1, DEFB4A, EIF4EBP1, CD22, EFHD1, TRAF5, ALDH3B2, SDC4, GOT2, PRR11

Decreased expression (249):
WDR7, HSPB1, TGM2, PDGFC, MGP, IGFBP5, ASPN, TPSAB1, AGR2, LTF, FIS1, CYP1B1, FBLN1, CMAHP, ALDH1A1, S100A8, GPRC5A, DEPTOR, CFD, MAOA, DEPP1, SPRED2, IL1RN, TNFSF10, PRKAR2B,
KRT19, UCP2, LYST, PAN2, KRT13, ROBO1, ARHGEF3, EFEMP1, SFRP1, MECOM, PEG10, CXCL10, ANXA1, HMGCS1, CLEC11A, AKAP9, DNAJC2, AZU1, CD55, ASNS, IRS2, PLN, PLCB1, RALB, FLNA,
IDH1, GSTA1, H1-2, FXYD3, ALDH3A1, EMP1, ARG2, MNAT1, KRT6A, UCHL1, GADD45A, FAM117A, LEF1, PLAU, ACSL1, LBH, SFRP4, ACSL3, CCL5, NEDD9, GCLC, SMG7, SERPINB8, HSPH1, S100A2,
RNF6, BCR, GNAS, ABCF1, PALLD, CNOT4, MDK, NBEA, MT1X, TXNL1, RGCC, LIPT1, TOP2B, PGD, NXN, LYN, ZFPM2, AFF1, H2AC6, ADH1B, AEBP1, MBD2, EIF5B, TRIB2, CS,
PCP4, KRT7, HTR2B, SLC38A6, GALNT3, TCEAL2, NARS1, CSTA, ADAM9, GLUL, BPGM, STK26, ASS1, MFAP5, MAGED1, PIEZO1, S100A9, PLCL2, ABAT, VPS13B, MT1G, VPS4B, IPO13, ZFP36L2, GCNT3,
BTG2, TRRAP, MYH11, ZBED2, MAMLD1, HSPA1A, COG5, SQLE, RAB38, HBD, MMP12, RBM47, CADM1, GALNT1, PRTN3, TMEM131L, CEBPA, CSGALNACT1, TADA2A, SLC6A14, PLTP, OPN3, AOC3, CEACAM1, CNN1,
FOCAD, RRM2, TCAF1, PTPN4, ELP1, SH3YL1, SCPEP1, CCN3, CTSV, LXN, SCN3A, CD9, IGFBP2, KRT18, SEMA3C, CEP68, TXNL4B, DES, SRPK2, GATAD1, SSX1, UGP2, F13A1, FMOD, PI4KA,
ASPH, SOBP, KYNU, IL27RA, SLC25A4, LTBP2, XK, ARL8B, DROSHA, GOLGA4, PIR, ORC5, SPARCL1, HIRA, HMGB1, CRYBG1, UPF3B, ABHD4, CD163, RANBP2, PIK3CA, ARHGEF6, ZNF467, PSMC2, SIX1,
APLP2, CXCL8, NOTCH3, G0S2, CD46, KDM3B, EHMT2, KLF5, FCER1G, FAM3C, TSPAN7, STAT1, SLPI, NPC2, BMAL2, LMO3, PPP3CA, TMEM132A, GALNT12, SORBS2, TBC1D31, MSMB, CD14, E2F2, C3,
EPCAM, SLC7A8, NCF2, CLIC2, SOD2, SCD, ADIPOQ, MRTFB, KLHDC10, RAB2A, IMPDH1, SVIL, C1QB, C2CD2, ZCCHC2, SPEN, KIFAP3, CENPC, FKBP11, CDC20, CSRP3, FGFBP1, ATP5MF, H2AC8

Link: https://ncbi.nlm.nih.gov/gene/9568
